Organism: Homo sapiens
Source: DSigDB
Evidence: expression signature from Connectivity Map microarrays

Up in HL60 cells (1):
- CTSZ (cathepsin Z)

Up in MCF7 cells (2):
- INSIG1 (insulin induced gene 1)
- LPIN1 (lipin 1)

Compound: alfadolone
